Organism: Homo sapiens
Source: Enrichr library RNAseq Automatic GEO Signatures Human
Set type: genes differentially expressed between conditions of a GEO RNA-seq study

Up-regulated or higher (250):
ABCC4, AC013461.1, ACKR1, ACOT12, ADAM28, ADAMTS1, ADIRF, ADPRH, AFF1, AGTRAP, ANKFN1, ANXA2, AOC3, APOLD1, ARHGAP18, ARHGAP6, ARHGEF28, ARID5A, ASAP3, B4GALT1, BCL2A1, BCL2L11, BCL3, BCL6, BIRC3,
BMPR1A, BTG1, BTG2, BTG3, C11orf96, CALD1, CCDC71L, CD109, CD93, CDK2, CDKN1A, CDKN2C, CEBPD, CES1, CHRDL1, CISH, CLIC1, CNN2, CNTNAP3P2, COL8A1, CRIM1, CTSO, CXCL16, CXCL5, CXCL8,
CXCR1, CYBA, CYTIP, DCAF12, DDIT4, DNAJC19P5, DPM3, DPYSL3, DSC2, EBPL, ECHDC3, ECSCR, ELF1, ELF4, ELOVL7, EMP1, ERLEC1P1, F2R, F3, FBLN5, FCER1G, FCGR2A, FCGR2B, FCGR3B, FGD4,
FGL2, FSTL1, GABRQ, GADD45B, GASK1A, GBP1, GCK, GDF10, GIPC3, GJB2, GPSM3, H1-2, H2AC11, H2AC13, H2AC17, H2AJ, H2BC15, HAUS1, HAVCR2, HBA1, HBB, HEBP2, HGF, HLA-E, HSPB2,
HSPG2, ID1, IFI16, IFI30, IFT25, IGHVII-30-43, IL10RA, IL13RA1, IL4R, ITGA8, ITPRIP, KCNK13, KCTD12, KLF6, LATS2, LEPR, LIMS1, LIX1, LIX1L, LRIG1, LRRC32, LTBP1, LY75, LYZ, MALL,
MANBA, MAP3K19, MAP3K8, MCL1, MMRN1, MOXD1, MSR1, MYC, MYH11, MYL12A, NAAA, NFAM1, NFIL3, NFKB2, NFKBIA, NIBAN1, ODAD2P1, OSBPL11, OSMR, OTOS, PABPC1, PDCD4, PDLIM1, PDLIM5, PECAM1,
PER1, PI16, PIK3CG, PIM1, PIRT, PKHD1L1, PLA1A, PLCE1, PLCXD2, PLP2, PLSCR1, PLSCR2, PLXDC2, PNRC1, POGLUT3, PPP1R3B, PRKAB2, PROCR, PROS1, PRXL2C, PXDC1, RAB20, RELL1, RP11-211G3.2, RP11-354K4.1,
RPL12, RPL14, RPL21P122, RPL23AP1, RPL27, RPL29, RPL37A, RPS11, RPS14, RPS15A, RPS18, RPS2, RPS27, RPS6KA5, RUNX1, S100A10, S100A11, SACK1G, SEC11A, SELE, SEMA3D, SH3TC1, SLA, SLC11A1, SLC16A3,
SLC44A3, SLC7A3, SMAD1, SMAD4, SMAD9, SNHG32, SOAT1, SOCS3, SOX2, SRGN, STOM, TAP1, TBPL2, TCEA3, TDRD9, TGFBI, TGFBR1, TGIF1, TGM2, TIMP3, TINCR, TM4SF1, TMEM176B, TMEM255A, TMEM35B,
TNFRSF10B, TNFRSF1B, TOR4A, TRIM27, TRPC6, TXNIP, UBBP4, UTP11, VANGL2, VIM, WDR1, WEE1, XPNPEP1, YAP1, YBX1, YBX3, ZC3HAV1, ZFP36, ZFP36L1, ZFP36L2, ZNF217, ZNF229, ZNF442, ZNF624, ZNRF3

Down-regulated or lower (250):
ERCC6, LRP8, BHLHA15, SPRN, CMYA5, NPAS2, CFAP46, ANXA6, DSCAM, FAM171A1, AC004945.1, SLC38A11, DNAJC5G, MAPRE1P3, RP11-57K17.1, LOXHD1, DCAF13P2, RFTN1, GIT2, PSPC1, RNPS1, HAUS1P3, OSBP2, SPRY4, RPL18AP14,
RGS5, SERBP1P5, BCL2L2-PABPN1, RPEL1, IPO8P1, SETP21, RP11-804H8.5, SCN5A, RP13-104F24.1, TRIM54, RP11-456J20.1, SLC22A10, RPL7P29, ANKRD20A9P, ARK2C, CNTNAP1, RPSAP69, NKX1-2, SHD, SPDYE1, HECW1, RP11-216N14.7, RHO, TMEM121B, ZDHHC11B,
ALDH1A3, C3orf49, NEUROD6, RP11-524O24.2, EML6, MTCL1, STH, TMED6, RP11-57B24.2, RP4-595K12.1, RNF112, HTR3B, LYRM4, OR10A4, CORO2B, COG1, UNC79, RCOR2, RP11-5A11.1, ANAPC7, SNAI3, RPL23AP32, CICP4, INF2, TRAF3,
DBNDD1, ABCC5, RHOBTB2, SLC35G6, SRPRA, HR, RPL26P35, SNURF, TRANK1, SOHLH1, THEM5, KB-1396H2.2, GBA1LP, AC138028.1, CABLES2, ZNF859P, OCA2, ZC3H11D, MICAL2, KCNIP3, ARHGEF33, LINC00680, ZNF236, TBC1D3D, TLN2,
CICP3, HIPK4, HMGN2P38, CPLX1, FXYD7, CCDC141, CCND2P1, KRT5, EXTL1, RP11-521A24.1, CTD-2270N23.1, VWA7, AC009310.1, RP1-305G21.1, SHISA7, COL12A1, CAPN14, ADAT1, ZNF454, CFAP65, ZDHHC11, RP11-320L11.2, SHISAL1, IL36R, BPIFB9P,
RP11-101O6.2, ADTRP, CCT7P1, PARGP1, PRDM2, RP11-119H12.4, ETV5, RPS20P4, PPARGC1B, IQSEC3, MLIP, RP11-609L3.2, AC005776.1, ATP12A, FABP7P2, ASB2, SRP72P2, KIF5C, SDHCP4, ZNF641, ZNF135, ABLIM2, KLC2, IL17REL, CRH,
VGF, CFAP57, RP13-1056D16.2, RP11-927P21.5, RAB15, TTLL11, GPR61, RPH3A, PRMT8, RPL12P20, GVINP1, CORT, AC092570.1, DUSP7, ZNF652P1, CABP1, TRPC3, SYF2P2, CA4, CELSR2, TRIB2, MAST3, SPMAP2, KIAA0753, PPIAP22,
NECTIN1, GLUD2, AC068279.3, KALRN, SBK1, TRPV6, AP000438.4, BCL11A, USB1, RP11-759F5.1, HCRTR1, SPRED3, RP11-306K13.1, SUCLA2P3, FRMPD2, KLHL14, ABCC8, RASGRF1, DLGAP2, FRMPD2B, IQSEC1, RHEBP3, SLC36A1, TUBA3D, RNASEH1P2,
UNC80, SYT12, RNF157, MYH14, RP11-345J13.1, VIPR1, RELL2, KRT18P33, EMILIN3, ANKS1A, ST8SIA5, NOS2, CSRP3, RP11-949J7.8, RARB, ANKRD20A1, ZNF547, ANKHD1-EIF4EBP3, PNMA8B, RP11-673C5.1, ABCC12, CPNE9, SCN1B, AC006355.3, RPL9P30,
STX1A, SLC10A1, KLHL3, DUSP4, TEX47, RP13-104F24.3, VWA5B2, ZDHHC8BP, DDX50P2, ZNF815P, FLRT1, TMIE, OTOGL, AVIL, GRK5, RP11-69M1.4, SPTLC1P1, R3HDM2, C4orf50, AC027612.6, RPL12P40, FBLN7, RP11-534L20.4, COL24A1, RP11-84A14.6

Gene list: Myotonic Dystrophy Frontal Cortex GSE157428 1
Study: GSE157428
